LJP006 HS578T 24H-A443654-1.11
Homo sapiens, Enrichr library LINCS L1000 Chem Pert

Set type: genes differentially expressed after treatment with a drug or compound
Resource: https://clue.io/

Up-regulated or higher (164):
ACKR3, ADAMTS1, ADH1B, ANK2, ANK3, ANKRD10, ANO1, APOB, AQP1, ARAP2, ASPN, ASS1, ATF3, BCAM, BLNK, BMP2, C1R, C3, C5AR1, CAP2, CD37, CDC50B, CDH1, CDH3, CELSR2,
CFI, CLEC7A, COL11A1, COQ10B, CPE, CREB1, CTSV, CXADR, CXCL14, CXCL8, CYP26A1, CYP2J2, DENND1B, DHRS2, DIO1, DOK5, DPT, DSP, EFHC2, EGFL6, EGR1, EGR2, EGR3, EIF4A1, ENC1,
ERBB4, ESRP2, EXPH5, F13A1, FAM107A, FCGBP, FEZ1, FGFR2, FGFR3, FGL2, FILIP1L, FOLR1, FOSB, FRY, FRZB, FZD5, GALNT3, GEM, GFOD1, GHR, GNAI1, GNMT, GPC3, GPM6A, GPNMB,
GPX3, GUCY1A1, HDAC9, HLA-DMA, HLA-DPA1, HLF, HOXD1, ID3, ID4, IL17RB, IL18, IL1B, IL1RN, IRS1, JAG1, JMJD6, JUP, KCTD14, KIF5C, KLK10, KLK11, KRT19, LIF, LOC100505650, LST1,
MAFB, MFAP5, MIR22HG, MS4A6A, MSLN, MUC16, MXRA5, NACC2, NINJ2, NMU, NPIPB3, NR4A1, NR4A2, NUAK1, NUP210, PCK1, PCOLCE2, PDLIM3, PDZD2, PELI1, PER2, PER3, PERP, PID1, PLBD1,
PLEKHB1, PLLP, PPL, RAB17, RAB25, RARRES2, RASA4, REC8, RESF1, RPL31, SCNN1A, SEPTIN6, SERPINA1, SERPINF1, SFRP4, SHANK2, SIK1, SLC39A4, SLC5A3, SLC6A8, SORL1, SPARCL1, SPINT1, SPON1, SSPN,
STAP2, STK38L, STXBP2, SULF1, SYNGR2, TENT5A, TF, TOB1, TSPAN7, VAV3, VTCN1, WFDC2, XIST, ZNF331

Down-regulated or lower (69):
BNIP3 SRGN ELAVL1 ITGA5 CDC20 PBK TOP2A SNAP25 MTUS1 BLMH PBX1 PEX11A NELL2 ALCAM VCP PSMB2 JAK1 DDX17 TFF1 TXNRD1 TUBB BIN1 YWHAB SLC16A3 HOXC6
HMGCS1 G3BP1 MARCKSL1 TCN1 GUSBP11 KIF20A ECPAS CALML5 PPIE CSE1L XBP1 HLA-B PACSIN2 BLVRA RRM2 WDR1 TARS1 HOXC10 UCHL1 RFTN1 SNX1 GLRX DDIT4 MYBPC1 LBR
IGFBP4 CTSB WNT5A PWP1 HSPA8 FDFT1 PSMG1 LAPTM4B PGD SMAD3 APOBEC3B NVL PRDX1 JPT2 CBR3 BTG1 PTP4A2 PCM1 CAP1
